Gene set: CPC006 A549 6H-at-mlpcn csc-006-10.0
Species: Homo sapiens
Database: Enrichr library LINCS L1000 Chem Pert
Set type: genes differentially expressed after treatment with a drug or compound
Resource: https://clue.io/

Up-regulated or higher (59):
ADH5, ADRA2A, ANP32A, APLNR, ASRGL1, C11orf71, C2CD5, C5, CABP5, CACNG4, CACNG5, CAPN10, CCDC59, CCDC91, CCR9, CDC14A, CDH3, CENPS, CLN8, CNOT3, CNOT8, COL8A2, DCAF10, DDX31, DHX38,
DNAH9, DNAJC6, DOCK6, DRD2, DYNC2LI1, ENTREP3, EPB41L1, FBXO9, GDI2, GJD2, GLP2R, GRID2, GRIK1, GRM5, IFI44L, IL22RA1, MAIP1, MNAT1, NPRL3, PHKB, PLXNA1, PRCP, RPL18, SIKE1, SLC22A1,
SLC27A3, SLC3A2, SNCA, SOS2, SSTR3, TCF12, TRIM13, UBE2C, UBQLN2

Down-regulated or lower (17):
ADRA1A, ATP5F1D, BAZ2A, BCKDHB, CBX3, HSPH1, ITGB3, KAT7, KHDRBS3, MELK, NR2F6, PNLIPRP2, PRR5, PRY, SNHG20, ST3GAL6, ZNF10
